Gene set: Extensive Variation States Humans GSE50893 1
Species: Homo sapiens
Database: Enrichr library RNAseq Automatic GEO Signatures Human
Study: GSE50893
Set type: genes differentially expressed between conditions of a GEO RNA-seq study

Up-regulated or higher (250):
ACOT13 ADK AGAP3 AGPAT3 AKR1A1 ALDH1B1 ALDOA ARG2 ARHGAP4 ARMCX2 ARPC5 ATP6V1E1 ATP6V1F B3GALT6 B4GALT7 BCDIN3D BCKDK BCL2L13 BEND3P1 BLOC1S4 BNIP3 BOLA2B BTN3A2 C22orf46P C6orf120
CARD6 CASP7 CCL5 CD59 CD70 CDC42SE1 CIAO2B COA4 COMMD6 COMT COPS7A COQ5 CPEB4 CPT2 CPTP CUEDC2 CUTC DARS1 DDN DESI1 DNAJC15 DPH5 DTD1 DTX3 DUSP3
EBP EGLN1 EIF2A EML4 ENO1 ERGIC1 EXOC6 FADS1 FADS2 FAM177A1 FASTK FDPS FGFR1 FLYWCH2 FOXO1 FUZ FXR2 GALK1 GFPT1 GGA1 GPR65 GPX4 GRAMD4 GRINA GRSF1
GTF3A GYPC HCN3 HDAC9 HDHD3 HK2 HLA-A HOMEZ HSCB HSH2D IDI1 IFI27L2 IFT70A IMPDH2 IRF2BP1 IRF3 JAGN1 JOSD2 KCND2 KCTD12 KCTD18 KRCC1 LDHA LIMD2 LIPT2
LONP1 LRFN4 LSM2 LSR LTAP1 MAP4K1 MARCHF9 MBOAT7 METTL25B MGME1 MINPP1 MOB1B MOCS3 MPI MRI1 MRPL17 MRPL23 MRPL44 MRPS6 MSL3B MSMO1 MT-ND2 MTFP1 MXD1 NABP1
NCDN NCF2 NCOA3 NDFIP2 NDUFAF3 NDUFB5 NDUFV2 NDUFV3 NECAB3 NELFE NIPSNAP1 NKIRAS2 NLRX1 NUDT12 NUDT16 NUP54 OGDH ORMDL2 OSER1 OSGIN2 P2RX4 P4HA1 PCYOX1L PDHB PEA15
PEX19 PEX6 PGAM1 PGK1 PIGM PIP4K2A PLD6 PLTP PNP POLD4 PPP1R15A PPP1R35 PQBP1 PRICKLE3 PRKCB PSMB8 RAB24 RABGGTA RABL3 RAPGEF5 RDH11 RFX5 RHOB RNASEK RNF167
RPL18A RPL22L1 RPL23A RPL23AP42 RPP21 S1PR1 SAMD10 SASH3 SCD SGPP1 SIRT5 SKAP2 SLC25A1 SLC25A11 SLC25A15 SLC2A1 SLC2A5 SLC30A9 SLC39A13 SLC43A3 SMAP2 SMIM29 SMIM30 SMUG1 SNAPIN
SPAG7 ST20 STAMBP STX12 STYXL1 TAF10 TAF7 TAP1 TBL2 TCEAL4 TESC THOC7 TICAM1 TINF2 TLCD3A TLE3 TM7SF2 TMEM185B TMEM256 TNFSF9 TPI1 TRPT1 TSG101 TYSND1 UBA1
UBE2D2 UBE2M UBXN1 UCK2 ULK3 UQCRB VAMP8 VCL VDAC2 VN1R81P WDR45B WDR6 WDR83OS WNT5B XXBAC-BPG181B23.6 ZBTB32 ZCRB1 ZDHHC12 ZER1 ZMIZ1 ZNF287 ZNF512B ZNF562 ZNF714 ZNF76

Down-regulated or lower (250):
AC004556.1 AC129492.1 AC240274.1 AC244489.1 ACER3 ADORA2B AGKP1 ALK ALOX5AP ANKRD20A11P ANKRD6 ANOS2P ANTXR1 AQP6 ARL15 ARL17B ARL5C ASAP1 AUTS2 BAIAP2 BNIP3P39 BRME1 C1S C7 CA8
CBARP CCDC140 CCDC68 CCL1 CCT8P1 CDY4P CEP112 CH17-212P11.4 CHIA CLCA3P CLEC3A CLIP4 CNTRL COL16A1 CR1L CTD-2138O14.1 CTD-2318O12.1 CTD-2375G15.1 CTD-2553L13.7 CTD-3092A11.3 CYP2C8 CYP4F29P DDX11L2 DDX3Y DEUP1
DIAPH2 DLG2 DNAJC12 DNM3 DPPA2P1 EDARADD EEF1DP7 EMILIN1 EPHA4 FAM217B FBN2 FCRL2 FCRL3 FHL1 FMN1 FOSL2 FOXC1 FOXG1 GALNTL6 GFPT2 GLIPR2 GLUD2 GLYATL2 GOLGA8J GPAT2
GPRASP1 GRHL2 GVINP2 HAPSTR1 HCN2 HECTD2 HLA-DRB4 HLA-DRB5 HLX HS3ST1 HSD17B11 HSPA8P1 IGHV1-69 IGHV1OR16-1 IGHV3-63 IGHV3-7 IGKV2-29 IGKV2D-28 IGLJ3 IGLV1-47 IGLV3-10 IL18RAP IL4R IL9R INO80B-WBP1
ISLR2 JAKMIP2 KANSL1 KAT2B KDM5D LAMP5 LL22NC03-84E4.13 LOC102724560 LOX LRP4 LRRC37A3 LRRC37A4P LRRC37B LTBP1 MADCAM1 MAFA MALRD1 MARCHF1 MARK1 MCOLN3 MDGA2 MEST MEX3B MFAP3L MLC1
MOK MORC1 MPP7 MSH3 MUC4 MYBL1 MYH15 MYO9A NBPF4 NBPF5P NBPF6 NETO1 NEXN NGFR NKAPL NLGN4Y NLRP14 NOD1 NOSTRIN NPIPA8 NR2C2 NRXN1 NSG1 NTNG1 OR10A2
OR10A4 OR10A5 OR2AG1 OR2AG2 OR2D2 OR6A2 OTOGL OTUD7A P2RY14 PALM PCM1 PCMTD2 PDE5A PDE7B PDE9A PDPR PHTF1 PIGC PKP2 PLCB4 PLEKHA1 PLK5 PMFBP1 PRORSD1P PRUNE2
PSD3 PSMA6P1 PTGER2 RBMS1 RBMS3 REP15 RHBDF1 RHOBTB1 RNF144B RNGTT ROR1 RP1-169K13.3 RP1-28C20.1 RP11-1198D22.1 RP11-248C1.3 RP11-255H23.2 RP11-33B1.1 RP11-492D6.3 RP11-551G24.2 RP11-560B16.5 RP11-576C2.1 RP11-632K20.7 RP11-656G20.1 RP11-693N9.2 RP11-718B12.5
RP11-89K11.1 RP11-958N24.2 RP5-1052I5.2 RP5-828K20.1 RPS4Y1 SATB1 SCML1 SERHL2 SGK3 SHMT1 SLC1A3 SLC25A24P1 SMAD3 SORCS3 SORT1 SPINK2 SPRY3 ST8SIA5 SYCP2 SYT17 TANC1 TAS2R10 TDRD3 TEX15 THBS1
TIE1 TLK1 TMEM139 TMEM204 TMSB4Y TNFSF8 TRAJ33 TUSC1 TXLNGY UGT2B15 USP17L11 USP9Y UTY WHAMMP2 WNT7B ZEB2 ZFY ZNF214 ZNF492 ZNF532 ZNF578 ZNF704 ZNF713 ZNF813 ZNF826P
